# TESK1

Organism: Homo sapiens
Source: CM4AI KOLF21J CRISPRi Gene Perturbation Atlas, Harmonizome

Up-regulated genes (220):
PHF12, MGAT4D, ERMN, B3GNT6, WNT7B, CEMP1, ABCC11, FPR2, TICAM2, EFCC1, CALM2, PROP1, SI, IL5RA, WDR4, LTA, KLF18, SLC17A8, PDPN, WDR11, GSTA1, PMCH, TBC1D10C, ZNF594, UTF1,
ACSL3, PXN, SLC7A9, EPB42, SDSL, NACA2, GNG13, PSMB7, SYNE3, PLCD4, RPL7L1, GATA6, CNTN6, MRPS33, TGM3, CELA3B, PLXNB3, ACY3, TCN1, CPLX3, LHX6, GPAM, TMEM219, EBLN1, ZPLD1,
PLAAT4, CLPS, CTSE, DCSTAMP, SYT14, IFIT1B, CNTF, DRD5, CCR8, ELF5, WDR59, GPR62, PCM1, FRMPD2, MYF6, GJD4, TREM1, MYOZ2, CDC14C, AFAP1, TBC1D2B, NEUROD1, KCNA2, ALDH3B2, TNFSF8,
C16orf86, F2RL3, MSANTD5, FUT6, KMT2E, KCNIP3, TCL1B, CCNB2, CCN3, CFAP99, SELL, TFAP2A, MNAT1, C15orf62, EQTN, ZNF831, MKNK1, IFITM5, RTN3, COPZ2, PCDHA12, LTO1, CCN6, FTSJ3, REELD1,
FABP4, ODR4, PTGDR2, SERPINB5, PDK4, ZNF467, DTHD1, WFDC9, EOLA1, DHDH, SPMIP10, ASPDH, TMEM9, DBH, AADAC, ATP5IF1, PDE1A, C12orf57, SAP25, TTC12, LRRC1, NR2E3, DOT1L, POLE4, BRPF3,
RNH1, AMIGO3, RESP18, MAGEB1, LIN28B, FAM180B, FOXI2, IFI30, CCDC70, TMA7B, TUBAL3, KRTAP10-6, RING1, LETMD1, OR5H2, MAGEB3, OTUD6A, TMCO2, SLC30A8, PRR18, SPMIP11, KHDC3L, RGS14, IL23R, CFB,
KLHL41, SLC5A4, PDF, NLRP9, IL10RA, SLFN11, NIBAN1, FAM181B, RPL41, SAPCD2, FOXP3, RCN2, PIP, OR52N4, DGKZ, LYZ, METTL17, ATP5F1E, ITPKA, SCGB2A2, DMPK, MBD3L1, BANF2, SPNS3, DDX1,
NDRG4, TTC24, POU4F1, ALDH1A1, RGS4, TAS2R3, LDHAL6B, TEX38, KCNJ1, GLT6D1, C13orf42, HSPA6, TAS1R1, TM4SF1, NR0B1, SMIM23, ASPA, SLC39A14, CDX1, DCT, SIGLEC9, TREM2, EFHB, RETNLB, VSX1,
COL22A1, SERPINC1, LGI1, NBR1, POTEF, OR4D2, TRABD, GLT1D1, CCDC47, ASB4, SPMIP1, TLX2, PNMA1, GNG4, SLC39A12, HRG, ARMH2, MSGN1, RP1, UNKL
